Gene list: NOL4L
Species: Homo sapiens
Database: Harmonizome dataset LINCS L1000 CMAP CRISPR Knockout Consensus Signatures
Description: nucleolar protein 4 like (NCBI Entrez Gene Database, 140688)
Link: https://ncbi.nlm.nih.gov/gene/140688
Set type: gene perturbation
Association: gene-gene associations by differential expression of gene A following perturbation of gene B
Measurement: gene expression by L1000 assay

Increased expression (250):
RPS4Y1, OLFM1, ZBTB18, DEGS1, CCNF, SLIT2, KANK2, CDCA4, FASN, MATN2, RGS5, HNRNPA2B1, TBL1X, ZBTB20, PTP4A2, MYH11, LPCAT1, FADS1, PTCH1, PRKDC, DKFZP586I1420, HNRNPA3, KDM5D, REEP1, AGR2,
KIF20A, ADGRF5, RAPSN, HOXC6, HNRNPD, ACAT2, FOXM1, SPRED2, SFTPA2, NSD2, NCAPD3, COL4A3, CBX5, COLEC12, GTSE1, MDC1, EIF1AY, IMPA2, ARHGAP19, PLCB3, CALCA, CDC25B, ADGRG2, HNRNPM, CPS1,
NELL2, TGFB3, NLGN4X, HELLS, LIG1, KIF18B, SNX1, GPC3, THBS4, SYNM, NR2F1, INSIG1, PNN, CRLF1, SLC37A4, ZCCHC24, MGP, FUBP1, HNRNPR, TACC3, IGFBP1, ELOVL2, BEX1, PLK1, BARD1,
ARID1A, ASF1B, SORBS3, HMGB2, PCGF2, LMNB2, PTK2, XPO7, SSBP2, ATP1A2, FOXF1, ITM2A, LAMB1, HNRNPA1, HMGB1, CXCL14, SKIC2, HOXC10, ICMT, SNRPA, BCHE, SNRNP70, DHFR, NFATC3, CD99,
NEIL3, HDAC1, ADCY1, AKR7A2, RERE, TNC, TMX4, TRMT5, FBXO5, LONP2, WWC3, BRCA1, PRRC2A, TARDBP, MPHOSPH9, C2CD5, SRC, GRB14, HMG20B, SPAG5, NOTCH2NLA, SFTPB, CIT, BMPR1A, SCD,
FEN1, NANOG, PTBP1, ACACA, SUV39H1, NVL, POLA1, NAV2, PSIP1, ATP1A1, HNRNPH3, SRSF6, SETBP1, LRP4, CITED1, ARHGAP29, DPY19L1, NUDT11, RBM6, PTN, BCLAF1, WDR6, CDKN2C, NQO2, SHCBP1,
RXRA, KCND3, POLE2, SRPX, NES, FANCL, LGR4, CD320, ANP32E, LBR, PER3, PNISR, UBE2S, DNMT1, SRSF7, ARHGEF40, KIF20B, IL11RA, FHOD1, GUSB, SKP2, CPVL, PTP4A3, EXOSC10, MCM5,
ALDH1A2, FUS, SSRP1, FMO2, HMGB3, KLHL23, TROAP, IPO5, FXYD6, PBX1, CRISPLD2, KIF15, INSR, TOP2A, RNASEH2A, NR2F2, NCOA6, MTARC1, GALNT11, NUCKS1, SPC25, MXRA8, GGCT, PAXIP1, C7,
EIF3B, HMGN5, RPA1, ARHGEF10, SMARCA1, SRRM2, DNM1, CSE1L, KIF11, HNRNPDL, POLD2, TRRAP, BRD3, TUBB2B, PACSIN3, KCNN2, SPRY4, LGALS1, PRR11, NUP188, IPO9, NUP85, MELK, NONO, FSTL1,
KHSRP, GINS1, EEF1D, TUBB4B, NHS, SYBU, PIMREG, SALL2, FGFR3, CTNNAL1, NHLRC2, SLC2A4RG, TECR, COL1A2, FANCG, CDCA3, RBM10, NFIB, ITPR3, RBM26, AKAP7, WWTR1, NOTCH3, CDKN1B, LUC7L3

Decreased expression (248):
S100A8 IFI27 S100A9 KRT23 LY96 ISG20 SLPI LCN2 TNFSF10 CDKN1A KRT5 CXCL10 SGK1 MT1G MT1X CSTA CA2 LTF CD55 ISG15 H2AC6 KRT14 SERPINB2 PI3 CXCL11
FXYD3 MT1E MT1F TRIM22 KRT6A H2BC5 ATF3 TACSTD2 CD59 GABRP SCGB2A1 ETHE1 MT1HL1 CLCA4 H1-2 JCHAIN ADM S100A14 POLDIP2 INHBA S100A7 KRT6B IGFBP2 MAL RND3
EIF5A CCNA1 H2BC12 CTSS XIC CRYAB IFI6 IFIT3 ABLIM1 MT2A KLK10 S100A2 FOLR1 TPD52L1 CLDN7 SAT1 ATP6V1D BAMBI RTP4 GPNMB GADD45A CXCL8 COG7 PMAIP1 NUPR1
HMOX1 YPEL5 IFI44 IFIH1 KRT15 PPP1R15A NT5E S100P TM4SF1 CRISP3 UBE2L6 GALNT1 MMP7 MAP1LC3B MT1H BIK PEA15 KYNU CD40 ANXA1 SERPINB5 STAT1 HSPH1 RASGRP1 OPTN
COL11A1 TUFT1 IFI44L GCH1 SOD2 BEX4 PDZK1IP1 RGCC PLK2 PRSS23 HBD PTP4A1 SST IFITM1 MVP CEMIP KRT17 TNFAIP3 DEFB1 IL32 RALA MFAP5 CD9 KRT16 MAGEA3
SPRR1B DNAJB9 CLDN10 IL1B H2BC21 MCL1 RGS4 SAMD9 LXN EVI2A SERPINB1 MICAL2 CYB5R1 SP100 PERP CHAC1 IFIT1 TEX10 SPRR1A RSAD2 GJA1 REEP5 KRT13 EGR1 FOSL2
SLC31A2 BCL2A1 ZBED2 ID3 S100A12 FHL2 CLEC2B NEU1 KLF2 SUGCT CEACAM1 AZGP1 RSL1D1 MMP11 TIPARP KLHL24 KRT7 RHOB KLK5 SNCA DNAJA3 CLCA2 KLF5 PRTN3 PSCA
H2AC8 PLSCR1 BTG1 FABP4 CD52 POU2AF1 MAFF SPRR3 GUCY2C MX1 RRAGC TSPAN1 PTGER4 HDAC9 GPRC5A H2BC9 EMP1 GCNT3 IL1R2 JUNB LYPD3 FAM171A1 CFB RRAGD ATP6V0E1
ALCAM MPO DRC9 WIPI1 IRF7 HERC6 C1QA TFEC ELANE ADAMDEC1 CRYM IFRD1 MICB TNIP1 TCEAL9 BBOX1 CD38 PTRH2 RHCG CAST THBS1 EFNA1 FOSB ACP5 NRCAM
PLBD1 OAS2 DDIT3 RIOK3 CTSD GBP1 CSRP3 IGLL1 TP53I3 TRIM29 SNAI2 TNFRSF12A NPEPL1 PSAP HSPA6 DEFA4 MSMB IRF9 HTRA1 CXCL13 RELB DGKA MZB1
